Organism: Homo sapiens
Source: Harmonizome dataset LINCS L1000 CMAP Signatures of Differentially Expressed Genes for Small Molecules
Set type: small molecule perturbation
Association: gene-small molecule associations by differential expression of gene following small molecule perturbation
Measurement: gene expression by L1000 assay

Increased expression (11):
PSAP, HSPA6, PELI1, NRIP1, SUCO, AQP3, EIF1, FGL2, S100P, MUC4, NTRK2

Decreased expression (7):
1060P11.3, IQGAP1, CYP4B1, AKAP12, MAN1C1, CCND2, SERPINB2

Gene set: BRD-K14221570_-666_MCF7_6.0_h_10.0_um
